Organism: Homo sapiens
Source: Enrichr library LINCS L1000 Chem Pert
Set type: genes differentially expressed after treatment with a drug or compound
Resource: https://clue.io/

Up-regulated or higher (80):
CAPG IFNGR1 IDS IMPG1 KCNN4 TJAP1 BAHCC1 SYNRG IKBKE MPZL1 ALOX5AP APOE DLEC1 TIMM22 ITSN1 ARL6IP4 TADA3 TCTN1 NRF1 BMP3 TBXA2R CXCR4 PRMT2IP CA4 IFT74
APEX1 NOX1 ENDOU BRD3OS TLL2 ITGA2B HSPA1L APOC1 SEC22B LGR4 PRPF18 ALG12 CCND2 IDUA PSG3 WSB1 AHCYL2 CD163 LGI2 ZNF512B DCTD LMO4 ARHGAP22 BAX DTNB
TGFB2 KDELR2 DNMT1 H2BC4 PRR16 DYRK2 ATXN2L OGT CEP131 TAPBPL FAM149B1 TBC1D1 ATP6V0C PNLIPRP1 HDAC6 TRAPPC2 CASP1 LINC01565 CEP104 ARHGAP26 ATRAID CDH3 ELF5 ARHGAP19 IMPG2
OGFOD1 KCNF1 EI24 ITPK1 ABCA6

Down-regulated or lower (123):
ABCC3, ABCD1, ABCG1, ACO2, ACTN2, ADCY2, AGBL2, AK2, AKT1, AKTIP, AP3D1, ARHGAP28, ARID5B, ARL6IP1, ASAH1, ASB8, ATP8B4, BABAM2, BACE1, BNC2, BORA, BUB1, C11orf71, C14orf93, CA12,
CALM1, CALR, CARHSP1, CASKIN2, CASP3, CASR, CCDC59, CCL18, CCL5, CDK16, CDKN2D, CES3, COLGALT2, COMT, COPB2, COQ8A, CSGALNACT2, CSNK2A1, CSPG4, CTDP1, CTDSP1, CTRL, CUL5, CXCR3, DCK,
DDX3X, DDX52, DECR1, DHRS12, DHRS2, DHX34, DHX9, DKK3, DLK2, DNPH1, DUS1L, DUSP3, DYRK1B, EAF2, EGFR, EIF4A1, ELOVL6, EPRS1, ERBIN, ETV2, FAIM, FBXL12, FBXW10B, FBXW4P1, FLAD1,
FLT1, FNDC4, GADD45B, GAPDH, GART, GPLD1, H2AX, IGFBP1, IMPDH1, IQGAP1, KAT6A, KHDC4, LBR, LOXL1, LSR, MAPKAPK2, MYL9, MYO10, NCK2, NENF, NOTCH1, NUP133, NUS1P3, ODAD2, PGGHG,
PPP1R17, PSMD9, RALA, RECK, REX1BD, RFX5, RPA1, SNHG20, SPAG7, ST3GAL5, STIMATE, TAF7L, TCERG1, TGFBR2, TIPARP, TM9SF3, TMEM109, TP53BP1, TSPAN3, WASF3, XBP1, ZBTB3, ZNF586

Gene set: CPC006 HA1E 24H-sb 225002-11.1
